PTPN11
Homo sapiens, Harmonizome dataset CM4AI KOLF21J CRISPRi Gene Perturbation Atlas

protein tyrosine phosphatase, non-receptor type 11. The protein encoded by this gene is a member of the protein tyrosine phosphatase (PTP) family. PTPs are known to be signaling molecules that regulate a variety of cellular processes including cell growth, differentiation, mitotic cycle, and oncogenic transformation. This PTP contains two tandem Src homology-2 domains, which function as phospho-tyrosine binding domains and mediate the interaction of this PTP with its substrates. This PTP is widely expressed in most tissues and plays a regulatory role in various cell signaling events that are important for a diversity of cell functions, such as mitogenic activation, metabolic control, transcription regulation, and cell migration. Mutations in this gene are a cause of Noonan syndrome as well as acute myeloid leukemia. Two transcript variants encoding different isoforms have been found for this gene. [provided by RefSeq, May 2012] (NCBI Entrez Gene Database, 5781)

Set type: gene perturbation
Association: gene-gene perturbation associations by differential expression of gene A following perturbation of gene B
Measurement: gene expression by RNA-seq

Increased expression (221):
FPR3, NFE2, UTS2R, MROH5, GCKR, ANKS4B, TMEM215, MYZAP, MYPN, TMPRSS11E, IRX3, UPB1, LURAP1L, RGS22, BSND, NFIX, IRAG2, GPRC6A, C11orf42, CNGB1, FGF4, DYDC1, DNAAF8, PDK4, PLVAP,
OSGIN1, CAPN11, UGP2, ASGR2, KISS1R, SCGB3A1, EGFL6, BTN1A1, CHRNB4, SYCP2, ZFP57, LAPTM5, HLX, LTB, SLC5A8, CLCN1, PTGER2, THRSP, SHISA7, ACOT12, SUSD2, OTUD6A, GFI1, LGALS9, GIMAP8,
TAL2, ADH1A, RSPO3, OR2AG1, IL5RA, OSR2, RPL3L, LOC124905976, YPEL4, MYH6, ADGRG7, CXCL13, FIMP1, GIPR, ANO3, ABCC11, C3AR1, ZNF726, GNGT2, SPMIP9, NOTCH2NLB, TMEM238L, EZHIP, GARIN1A, ELOA2,
SLC49A3, HTD2, ABCC12, TMPRSS4, PRR18, KASH5, TLR7, CCDC92, GAST, PTGDR2, TUBA3D, ARL5C, C6orf118, MYOC, INSRR, OR52E4, CNTN5, DLK1, ARHGAP15, VCX3B, SAA2, UTS2, OVOL1, SLC35D3, OIT3,
LIMS3, POF1B, EFCAB9, HCRT, FATE1, C11orf96, CXCR5, CXCR6, CTAGE9, NLRC3, ITGBL1, ALOX5AP, PDCD1, ZMYND12, FCN3, KCNC2, GBA3, PMP2, IL17REL, CYSLTR1, HSD17B8, MAB21L3, SPHKAP, CDH17, CRHBP,
HMGB4, CITED1, ACSS1, EOMES, DRC1, AMN, CRYBA1, CGB7, C22orf42, MLN, CCDC185, TEKT5, PDZRN4, SPATA9, SLCO2B1, LIF, ABCA4, CEACAM21, PYGL, RHAG, PRAP1, PADI3, SDSL, LRRC31, ABCD2,
SNTN, ZNF648, OTX1, GAD2, HIC1, PRDM1, FGF7, CYP17A1, GPT, PIK3C2G, KCNJ15, TMEM52B, MAPK8IP2, TRIM72, POU2F2, GABRA2, TNFRSF11B, RINT1, C9orf40, CTSZ, LAPTM4B, RAB5B, ADORA2A, RPSA2, PTPRS,
PIK3R3, ZBTB3, PRSS12, HIVEP3, VWA1, FBXL3, TMC3, GABRP, SFXN3, ERCC8, SLC37A1, WIPF3, ZNF492, PFAS, PPM1N, TMSB10, FAM167A, RBPJ, NFX1, SGTA, NUMA1, ACVR1C, ZNF808, SNRPE, BLTP1,
SERINC1, FAM204A, TIMM21, SPDYE21, EFNA3, SLCO2A1, PTGIS, GEMIN5, NRL, FRMD5, PPIL3, CPNE9, ARHGEF3, EEF1B2, MTNAP1, SLC9B2, AGPS, SCAP, VANGL1, ADHFE1, ZFP69B

Decreased expression (143):
- BTN3A2 (butyrophilin subfamily 3 member A2)
- ECEL1 (endothelin converting enzyme like 1)
- SHISA4 (shisa family member 4)
- LYG2 (lysozyme g2)
- CADM2 (cell adhesion molecule 2)
- TMEM233 (transmembrane protein 233)
- SULT1A2 (sulfotransferase family 1A member 2)
- MST1 (macrophage stimulating 1)
- CORO7 (coronin 7)
- HMSD (histocompatibility minor serpin domain containing)
- GPR179 (G protein-coupled receptor 179)
- PCDHB9 (protocadherin beta 9)
- CD160 (CD160 molecule)
- MPZ (myelin protein zero)
- DNAAF3 (dynein axonemal assembly factor 3)
- TSKS (testis specific serine kinase substrate)
- PF4V1 (platelet factor 4 variant 1)
- FLNC (filamin C)
- OR14A2 (olfactory receptor family 14 subfamily A member 2)
- SPINT4 (serine peptidase inhibitor, Kunitz type 4)
- ALDH1A2 (aldehyde dehydrogenase 1 family member A2)
- ARID5A (AT-rich interaction domain 5A)
- TIE1 (tyrosine kinase with immunoglobulin like and EGF like domains 1)
- PTX3 (pentraxin 3)
- SEZ6 (seizure related 6 homolog)
- H2BC13 (H2B clustered histone 13)
- CFAP300 (cilia and flagella associated protein 300)
- NTMT2 (N-terminal Xaa-Pro-Lys N-methyltransferase 2)
- NSG2 (neuronal vesicle trafficking associated 2)
- STX1A (syntaxin 1A)
- FMO3 (flavin containing dimethylaniline monoxygenase 3)
- KLB (klotho beta)
- IGSF22 (immunoglobulin superfamily member 22)
- NGEF (neuronal guanine nucleotide exchange factor)
- ARHGEF38 (Rho guanine nucleotide exchange factor 38)
- IRF2-DT (IRF2 divergent transcript)
- OR2A12 (olfactory receptor family 2 subfamily A member 12)
- PRB2 (proline rich protein BstNI subfamily 2)
- PCDHA6 (protocadherin alpha 6)
- RNASE4 (ribonuclease A family member 4)
- ACOT1 (acyl-CoA thioesterase 1)
- BGN (biglycan)
- LIPT2-AS1 (LIPT2 antisense RNA 1)
- ITGAL (integrin subunit alpha L)
- TNN (tenascin N)
- SYNE1 (spectrin repeat containing nuclear envelope protein 1)
- EFCAB3 (EF-hand calcium binding domain 3)
- RORC (RAR related orphan receptor C)
- CLIC5 (CLIC family member 5)
- CHRFAM7A (CHRNA7 (exons 5-10) and FAM7A (exons A-E) fusion)
- WFDC8 (WAP four-disulfide core domain 8)
- ZNF365 (zinc finger protein 365)
- MBOAT4 (membrane bound ghrelin O-acyltransferase MBOAT4)
- SLC31A2 (solute carrier family 31 member 2)
- TMEM61 (transmembrane protein 61)
- CFB (complement factor B)
- SHISA8 (shisa family member 8)
- IFI16 (interferon gamma inducible protein 16)
- APOBEC2 (apolipoprotein B mRNA editing enzyme catalytic subunit 2)
- RBP2 (retinol binding protein 2)
- C11orf98 (chromosome 11 open reading frame 98)
- TEP1 (telomerase associated protein 1)
- BPHL (biphenyl hydrolase like)
- GREB1 (growth regulating estrogen receptor binding 1)
- KLK13 (kallikrein related peptidase 13)
- GP6 (glycoprotein VI platelet)
- ZNF594 (zinc finger protein 594)
- FNDC10 (fibronectin type III domain containing 10)
- TMBIM6 (transmembrane BAX inhibitor motif containing 6)
- STMP1 (short transmembrane mitochondrial protein 1)
- ZHX1 (zinc fingers and homeoboxes 1)
- RAB27A (RAB27A, member RAS oncogene family)
- WWC3 (WWC family member 3)
- MTCL3 (MTCL family member 3)
- SLC6A16 (solute carrier family 6 member 16)
- NPY5R (neuropeptide Y receptor Y5)
- ZFAND4 (zinc finger AN1-type containing 4)
- LIN28B (lin-28 RNA binding posttranscriptional regulator B)
- TMEM182 (transmembrane protein 182)
- ZNF551 (zinc finger protein 551)
- ENPP4 (ectonucleotide pyrophosphatase/phosphodiesterase 4)
- RIC1 (RIC1 partner of RAB6A GEF complex)
- ZNF624 (zinc finger protein 624)
- MYORG (myogenesis regulating glycosidase)
- PLXNA2 (plexin A2)
- PDIA6 (protein disulfide isomerase family A member 6)
- AP3D1 (adaptor related protein complex 3 subunit delta 1)
- RAB31 (RAB31, member RAS oncogene family)
- ARHGAP24 (Rho GTPase activating protein 24)
- ARSB (arylsulfatase B)
- EIF1 (eukaryotic translation initiation factor 1)
- TMC6 (transmembrane channel like 6)
- ROBO2 (roundabout guidance receptor 2)
- AMMECR1L (AMMECR1 like)
- UPRT (uracil phosphoribosyltransferase homolog)
- ARL15 (ARF like GTPase 15)
- NPAS3 (neuronal PAS domain protein 3)
- RBM41 (RNA binding motif protein 41)
- AHCTF1 (AT-hook containing transcription factor 1)
- ZNF764 (zinc finger protein 764)
- C17orf75 (chromosome 17 open reading frame 75)
- CEP250 (centrosomal protein 250)
- ALOX5 (arachidonate 5-lipoxygenase)
- PRPF18 (pre-mRNA processing factor 18)
- ATP2A1 (ATPase sarcoplasmic/endoplasmic reticulum Ca2+ transporting 1)
- ARMC5 (armadillo repeat containing 5)
- EIF2D (eukaryotic translation initiation factor 2D)
- PARP12 (poly(ADP-ribose) polymerase family member 12)
- ANGPTL1 (angiopoietin like 1)
- DACT2 (dishevelled binding antagonist of beta catenin 2)
- PVALB (parvalbumin)
- CYP19A1 (cytochrome P450 family 19 subfamily A member 1)
- AMDHD2 (amidohydrolase domain containing 2)
- NBPF11 (NBPF member 11)
- H3C8 (H3 clustered histone 8)
- BEX5 (brain expressed X-linked 5)
- HRH2 (histamine receptor H2)
- UBQLN1 (ubiquilin 1)
- NCKAP1 (NCK associated protein 1)
- SMPD2 (sphingomyelin phosphodiesterase 2)
- SLC5A10 (solute carrier family 5 member 10)
- PDGFRA (platelet derived growth factor receptor alpha)
- TLR3 (toll like receptor 3)
- ADGRA2 (adhesion G protein-coupled receptor A2)
- SPDYE16 (speedy/RINGO cell cycle regulator family member E16)
- DRAM1 (DNA damage regulated autophagy modulator 1)
- SLC44A5 (solute carrier family 44 member 5)
- AP3B2 (adaptor related protein complex 3 subunit beta 2)
- GSK3A (glycogen synthase kinase 3 alpha)
- TRIML2 (tripartite motif family like 2)
- INKA2 (inka box actin regulator 2)
- CHRNA5 (cholinergic receptor nicotinic alpha 5 subunit)
- ADH6 (alcohol dehydrogenase 6 (class V))
- AHSP (alpha hemoglobin stabilizing protein)
- TIMP2 (TIMP metallopeptidase inhibitor 2)
- MSH5 (mutS homolog 5)
- CNTN1 (contactin 1)
- GPRASP2 (G protein-coupled receptor associated sorting protein 2)
- DGLUCY (D-glutamate cyclase)
- KCND2 (potassium voltage-gated channel subfamily D member 2)
- RPS6KL1 (ribosomal protein S6 kinase like 1)
- TXN2 (thioredoxin 2)
- WDR90 (WD repeat domain 90)
